CRCGN010_HEPG2_24H:I09
Homo sapiens, Harmonizome dataset Carcinogenome Chemical Perturbation Carcinogenicity Signatures

acetohexamide 5.24 um perturbation at 24 h in HEPG2 (Carcinogenome)

Set type: small molecule perturbation
Association: gene-small molecule perturbation associations by differential expression of gene following small molecule perturbation
Measurement: gene expression by L1000 assay

Increased expression (33):
AMDHD2, LCN2, NUDT9, BAMBI, BACE2, RPP38, MSRA, P4HTM, ADGRE5, JADE2, CLPX, EVL, PPARG, INPP4B, KCNK1, STK10, LAGE3, SATB1, STIMATE, ABHD6, TRIM13, CHN1, LOC122526780, VPS28, ATP11B,
CCNF, GPER1, FCHO1, IQGAP1, BORA, BIRC2, RBL1, SPECC1L

Decreased expression (32):
- IARS2 (isoleucyl-tRNA synthetase 2, mitochondrial)
- CDC20 (cell division cycle 20)
- ADI1 (acireductone dioxygenase 1)
- PCNA (proliferating cell nuclear antigen)
- CD320 (CD320 molecule)
- CD58 (CD58 molecule)
- ST6GALNAC2 (ST6 N-acetylgalactosaminide alpha-2,6-sialyltransferase 2)
- DNAJA3 (DnaJ heat shock protein family (Hsp40) member A3)
- VAT1 (vesicle amine transport 1)
- NT5DC2 (5'-nucleotidase domain containing 2)
- CDKN1B (cyclin dependent kinase inhibitor 1B)
- HSD17B11 (hydroxysteroid 17-beta dehydrogenase 11)
- GNA11 (G protein subunit alpha 11)
- FHL2 (four and a half LIM domains 2)
- RNF167 (ring finger protein 167)
- ATP6V1D (ATPase H+ transporting V1 subunit D)
- ARID5B (AT-rich interaction domain 5B)
- MAPK13 (mitogen-activated protein kinase 13)
- RAI14 (retinoic acid induced 14)
- ZMIZ1 (zinc finger MIZ-type containing 1)
- ZW10 (zw10 kinetochore protein)
- TCTN1 (tectonic family member 1)
- ITFG1 (integrin alpha FG-GAP repeat containing 1)
- WASHC4 (WASH complex subunit 4)
- PPP2R5E (protein phosphatase 2 regulatory subunit B'epsilon)
- GNAS (GNAS complex locus)
- NRIP1 (nuclear receptor interacting protein 1)
- STAT1 (signal transducer and activator of transcription 1)
- DRAM1 (DNA damage regulated autophagy modulator 1)
- HAND1 (heart and neural crest derivatives expressed 1)
- PRSS53 (serine protease 53)
- ENGASE (endo-beta-N-acetylglucosaminidase)
